BRD-K04430056_-666_MCF7_24.0_h_80.0_um
Homo sapiens, Harmonizome dataset LINCS L1000 CMAP Signatures of Differentially Expressed Genes for Small Molecules

Set type: small molecule perturbation
Association: gene-small molecule associations by differential expression of gene following small molecule perturbation
Measurement: gene expression by L1000 assay

Increased expression (27):
- PIR (pirin)
- TSKU (tsukushi, small leucine rich proteoglycan)
- FOSL1 (FOS like 1, AP-1 transcription factor subunit)
- CAV2 (caveolin 2)
- CLU (clusterin)
- GPX2 (glutathione peroxidase 2)
- WNT5A (Wnt family member 5A)
- NQO1 (NAD(P)H quinone dehydrogenase 1)
- FHOD3 (formin homology 2 domain containing 3)
- HMOX1 (heme oxygenase 1)
- G6PD (glucose-6-phosphate dehydrogenase)
- RAP1GAP (RAP1 GTPase activating protein)
- 1060P11.3
- AKR1B10 (aldo-keto reductase family 1 member B10)
- AKR1C3 (aldo-keto reductase family 1 member C3)
- ALDH3A1 (aldehyde dehydrogenase 3 family member A1)
- AKR1C2 (aldo-keto reductase family 1 member C2)
- CAV1 (caveolin 1)
- NR0B1 (nuclear receptor subfamily 0 group B member 1)
- CYP2B7P (cytochrome P450 family 2 subfamily B member 7, pseudogene)
- AKR1C1 (aldo-keto reductase family 1 member C1)
- SCPEP1 (serine carboxypeptidase 1)
- TIPARP (TCDD inducible poly(ADP-ribose) polymerase)
- ABCB6 (ATP binding cassette subfamily B member 6 (LAN blood group))
- SLC7A11 (solute carrier family 7 member 11)
- ME1 (malic enzyme 1)
- FTH1 (ferritin heavy chain 1)

Decreased expression (16):
- MGP (matrix Gla protein)
- MARCKS (myristoylated alanine rich protein kinase C substrate)
- RGS4 (regulator of G protein signaling 4)
- HEY1 (hes related family bHLH transcription factor with YRPW motif 1)
- POLR2L (RNA polymerase II, I and III subunit L)
- ATP6V1D (ATPase H+ transporting V1 subunit D)
- RAB31 (RAB31, member RAS oncogene family)
- MUC1 (mucin 1, cell surface associated)
- SPON1 (spondin 1)
- BEX3 (brain expressed X-linked 3)
- CLDN10 (claudin 10)
- SLC4A4 (solute carrier family 4 member 4)
- PTTG1 (PTTG1 regulator of sister chromatid separation, securin)
- TMSB15A (thymosin beta 15A)
- DCN (decorin)
- ADCY1 (adenylate cyclase 1)
